Organism: Homo sapiens
Source: Enrichr library LINCS L1000 Chem Pert
Set type: genes differentially expressed after treatment with a drug or compound
Resource: https://clue.io/

Up-regulated or higher (32):
KCNA2, ARHGAP19, AP2S1, HSPA1L, MAPRE3, HAVCR1, GAPDH, NPY, OLFML2B, PTMA, NPHP4, PATJ, TOR1AIP1, CBLL1, ALG12, PRPF18, LST1, INHBE, AOX1, AURKA, UGCG, CCDC59, IL27RA, BCL6, ZNF93,
TBC1D1, CDC42BPA, DTNA, SCYL3, ZNHIT1, TM4SF1, ZRSR2

Down-regulated or lower (44):
ABCC8, ABCG1, ANKRD12, ANKRD36BP2, ATP2B2, ATP2C1, BLVRA, CASKIN2, CASP10, CD6, CD81, CDC14B, CEP83, CEP97, CLDN7, CLN3, CLUL1, COPB2, DCK, DHRS12, DHRS2, EFNA5, EGFR, EP300, ESRRA,
EXOSC5, FAM163A, FGFR2, GAPDH, GRB10, HAGH, HLA-DPA1, HSD17B12, ITGB3BP, LYRM1, MELK, NR1H2, PSMB10, SUGCT, TMEM109, TOR1A, TSPAN3, UGGT1, USP6NL

Set: CPC012 A375 6H-ossk 645668-10.0
